Organism: Homo sapiens
Source: Harmonizome dataset Tahoe Therapeutics Tahoe 100M Perturbation Atlas
Set type: drug perturbation
Association: gene-drug perturbation associations by differential expression of gene following drug perturbation
Measurement: gene expression by RNA-seq

Increased expression (100):
- VIM (vimentin)
- ERRFI1 (ERBB receptor feedback inhibitor 1)
- PTMA (prothymosin alpha)
- TMSB10 (thymosin beta 10)
- VEGFA (vascular endothelial growth factor A)
- MT2A (metallothionein 2A)
- HSP90AB1 (heat shock protein 90 alpha family class B member 1)
- FAM13A (family with sequence similarity 13 member A)
- BHLHE40 (basic helix-loop-helix family member e40)
- TPT1 (tumor protein, translationally-controlled 1)
- P4HA1 (prolyl 4-hydroxylase subunit alpha 1)
- RPS6 (ribosomal protein S6)
- HSP90B1 (heat shock protein 90 beta family member 1)
- NGLY1 (N-glycanase 1)
- HSPA5 (heat shock protein family A (Hsp70) member 5)
- KDM3A (lysine demethylase 3A)
- FTL (ferritin light chain)
- ITGA2 (integrin subunit alpha 2)
- EIF1 (eukaryotic translation initiation factor 1)
- HNRNPU (heterogeneous nuclear ribonucleoprotein U)
- INHBA (inhibin subunit beta A)
- RPL12 (ribosomal protein L12)
- OGA (O-GlcNAcase)
- UBC (ubiquitin C)
- DTNA (dystrobrevin alpha)
- RNF24 (ring finger protein 24)
- RPL23 (ribosomal protein L23)
- ADM (adrenomedullin)
- SLC25A36 (solute carrier family 25 member 36)
- ELL2 (elongation factor for RNA polymerase II 2)
- RNF145 (ring finger protein 145)
- TM4SF1 (transmembrane 4 L six family member 1)
- KHDRBS3 (KH RNA binding domain containing, signal transduction associated 3)
- DDIT4 (DNA damage inducible transcript 4)
- TRIO (trio Rho guanine nucleotide exchange factor)
- RPS27A (ribosomal protein S27a)
- JARID2 (jumonji and AT-rich interaction domain containing 2)
- RACK1 (receptor for activated C kinase 1)
- ZMYND8 (zinc finger MYND-type containing 8)
- WSB1 (WD repeat and SOCS box containing 1)
- HIVEP2 (HIVEP zinc finger 2)
- INSIG2 (insulin induced gene 2)
- HNRNPH1 (heterogeneous nuclear ribonucleoprotein H1)
- AMPD3 (adenosine monophosphate deaminase 3)
- STC1 (stanniocalcin 1)
- KLF7 (KLF transcription factor 7)
- IRS2 (insulin receptor substrate 2)
- CALR (calreticulin)
- RUNX1 (RUNX family transcription factor 1)
- RPLP1 (ribosomal protein lateral stalk subunit P1)
- RPL37 (ribosomal protein L37)
- IER3 (immediate early response 3)
- PGK1 (phosphoglycerate kinase 1)
- KDM7A (lysine demethylase 7A)
- UBR5 (ubiquitin protein ligase E3 component n-recognin 5)
- CDCP1 (CUB domain containing protein 1)
- IGF2BP2 (insulin like growth factor 2 mRNA binding protein 2)
- CD109 (CD109 molecule)
- TNIP1 (TNFAIP3 interacting protein 1)
- RPS12 (ribosomal protein S12)
- RPL7A (ribosomal protein L7a)
- RPS3 (ribosomal protein S3)
- RPL31 (ribosomal protein L31)
- TIMP1 (TIMP metallopeptidase inhibitor 1)
- PRRC2C (proline rich coiled-coil 2C)
- HSPA8 (heat shock protein family A (Hsp70) member 8)
- RPL32 (ribosomal protein L32)
- RPS8 (ribosomal protein S8)
- ZFC3H1 (zinc finger C3H1-type containing)
- RPL37A (ribosomal protein L37a)
- LRRFIP1 (LRR binding FLII interacting protein 1)
- EEF2 (eukaryotic translation elongation factor 2)
- RPL4 (ribosomal protein L4)
- S100A10 (S100 calcium binding protein A10)
- AKAP12 (A-kinase anchoring protein 12)
- RPL7 (ribosomal protein L7)
- ESYT2 (extended synaptotagmin 2)
- RICTOR (RPTOR independent companion of MTOR complex 2)
- CALM1 (calmodulin 1)
- PDIA6 (protein disulfide isomerase family A member 6)
- RPS17 (ribosomal protein S17)
- RPS19 (ribosomal protein S19)
- CALM2 (calmodulin 2)
- RPS24 (ribosomal protein S24)
- RPLP0 (ribosomal protein lateral stalk subunit P0)
- RPL8 (ribosomal protein L8)
- ZNF148 (zinc finger protein 148)
- WDR45B (WD repeat domain 45B)
- RPL11 (ribosomal protein L11)
- TMSB4X (thymosin beta 4 X-linked)
- PNRC1 (proline rich nuclear receptor coactivator 1)
- MARCHF6 (membrane associated ring-CH-type finger 6)
- FAM162A (family with sequence similarity 162 member A)
- RPL3 (ribosomal protein L3)
- CXCL8 (C-X-C motif chemokine ligand 8)
- TAF15 (TATA-box binding protein associated factor 15)
- TNS1 (tensin 1)
- RNMT (RNA guanine-7 methyltransferase)
- MXI1 (MAX interactor 1, dimerization protein)
- UBA2 (ubiquitin like modifier activating enzyme 2)

Decreased expression (100):
SERPINE1 FN1 ACTG1 EGR1 VCL NDRG1 FNDC3B COL5A1 GAPDH COL6A3 KPNA4 GLIS3 TGFBI CLIC4 NAV1 HMGA2 PHLDA1 ITGA3 LOC112694756 CDH13 TAS2R14 LOX GNB1 ACTN1 PITPNC1
IGFBP3 ASPH TANC2 AHNAK IGF2 VMP1 NALF1 DIAPH2 EXT1 BRIP1 NABP1 COL6A2 RFX8 RAB7A KCNMA1 SIPA1L3 MSN SPRED2 AGAP1 SMYD3 ABL2 EGFR BICD1 SETX COL6A1
LPP IL1RAPL1 SMURF2 AGO3 UACA MCL1 ATXN1 P4HB FOSB HP1BP3 RAD51B SMC4 WNK1 SEC24D IMMP2L CLTC CENPF SYAP1 PABPC1 PALM2AKAP2 HNRNPC CTNNA1 PRELID2 FMN1 ZBTB20
RTN4 RCOR1 JMJD1C UBE2E2 AGRN FER RABGEF1 TNNC1 DCBLD2 PPFIBP1 TUBB6 HNRNPA1 SFPQ ZNF207 VPS13B ANKUB1 TGFB1 GFPT2 YWHAZ ANXA5 ACTN4 ARIH1 ZSWIM6 MBD5 SLC4A7

Gene set: Rimonabant (Hydrochloride)_HOP62
Rimonabant (Hydrochloride) perturbation in HOP62 cell line (Tahoe Therapeutics)
